Organism: Homo sapiens
Source: Harmonizome dataset CM4AI KOLF21J CRISPRi Gene Perturbation Atlas
Set type: gene perturbation
Association: gene-gene perturbation associations by differential expression of gene A following perturbation of gene B
Measurement: gene expression by RNA-seq

Increased expression (218):
SMIM35, TOPAZ1, HSPA1L, PRTN3, FERMT3, DMRT1, ARHGAP20, ACTR3C, SLC28A1, SLC28A2, IL40, PGAM2, BSND, CCR4, BTG4, ADGRE3, DCST2, HTR6, RS1, DSG3, GJA10, NME8, NOTO, EPB42, SLC6A4,
USP26, CXorf65, SLC25A45, SLC26A7, TNFSF15, HES7, SDR9C7, FAM90A1, SOWAHB, LGI1, SPINK14, ATOH8, LGALS2, SPAG8, REM1, MYL7, ITIH2, TRDN, C6orf58, MOGAT3, CEP295NL, FOLR3, TNFSF10, ALPK2, CXCL2,
SFTPB, PTGER2, RPL3L, TDRD6, LVRN, LOC124909439, GBP2, PNLIPRP1, VN1R1, CXCL13, HEY1, FRG2C, OR9G4, ASB9, ABCA9, GBP6, GBP4, GNG14, TEX53, DEFB109B, H3-7, TENT5D, SPACDR, EIPR1, SPATS1,
MT4, NDP, CSF3, LGSN, CHRD, PTPRQ, ATP13A4, ERBB4, P2RY4, CBLN3, SRL, GJA4, GJA3, OR6C2, IL31RA, BLNK, RBM44, RASAL3, TBX3, APOBEC4, TACSTD2, SCRT1, FCGR2A, FCGR2B, PDE6A,
TLDC2, VAX2, CRYBB2, CTAGE9, NOX1, SLC7A9, ADAM7, NPFFR1, ODF1, EVPLL, C11orf96, GSTT2B, CIDEA, ONECUT3, NPIPB15, MANSC1, CCDC159, EDN3, KCNA5, OTC, PLEKHN1, CHI3L2, RIBC1, GBX2, WNT4,
MARCO, STRC, PSMB4, FCER1G, GCNT3, LHX2, PGR, PTGR2, SELL, TBX1, BEAN1, SLC17A8, SULT1E1, TF, CA5A, NTSR2, BATF2, SLX1A, KCNH3, BANF2, PPEF2, ABCD2, NELL1, CIB4, FGF18,
TMPRSS13, OR56B1, MAEL, IL37, PSD2, TMEM45B, PITX3, ASCL1, KIF12, LPA, LPAR3, CD80, CCDC166, TIMM44, PPP1R42, RPGRIP1L, SLX4IP, RAB12, OXTR, SLC8A3, CSF1, ANKRD7, DUSP2, PRSS53, ID1,
ACADS, DENND6B, AKR1B15, INPP4B, C8orf48, FAM3B, MEPE, PLB1, GFY, RNF122, NIPSNAP3B, BSPRY, CBR1, TWIST2, ZNF470, NUB1, SYNJ2, PEX11A, POLR2J3, CFAP20DC, PHYHD1, HERC5, AKAP9, GRTP1, SS18L2,
PPP3CA, POM121C, CHM, STIMATE, VCPIP1, CSAD, NOL6, LMO4, SLC61A1, COG5, METTL16, ZFX, TTLL4, DSTN, DCPH1, HERC1, SH2D3C, CNBD1

Decreased expression (92):
G0S2, HSD17B3, NHLH1, MOG, CDH26, RUNDC3A, KCNB1, IL32, HSH2D, FAM221B, CA1, CD300A, ABCG4, MROH6, PLK5, MYL3, PRR22, CLCF1, APOA1, ZBBX, COL16A1, AIFM3, DNAI3, SCAND3, MCHR1,
POM121L2, CD72, REC114, ACOT1, JHY, MYBPHL, FGF23, MLXIP, SPINK1, MSANTD1, FHIT, SCARF1, UFSP1, HDAC6, CEBPA, UBQLNL, VILL, P2RX7, FERMT2, NOS2, NYX, UPK1A, INSL6, TMEM86B, UBXN10,
DPPA4, ESPN, FITM2, MFSD1, ZNF776, IL3RA, MNMIP1, ZNF846, UBA1, OSBPL7, IL18BP, BTN3A2, PHF20L1, CYP2U1, TBCCD1, CACNG6, UPF2, CYP2S1, TPRG1, SQLE, GFUS, SSB, LPL, GABRB2, ADRA1D,
ZNF382, SLC35G2, SIK1, PDZD4, CELSR3, STK17A, SLITRK4, ZCWPW2, NDN, AXL, ARHGEF39, ERO1A, EHD1, FZD2, CTDSP1, DOCK10, COG2

Gene list: TNFSF9
tumor necrosis factor (ligand) superfamily, member 9. The protein encoded by this gene is a cytokine that belongs to the tumor necrosis factor (TNF) ligand family. This transmembrane cytokine is a bidirectional signal transducer that acts as a ligand for TNFRSF9/4-1BB, which is a costimulatory receptor molecule in T lymphocytes. This cytokine and its receptor are involved in the antigen presentation process and in the generation of cytotoxic T cells. The receptor TNFRSF9/4-1BB is absent from resting T lymphocytes but rapidly expressed upon antigenic stimulation. The ligand encoded by this gene, TNFSF9/4-1BBL, has been shown to reactivate anergic T lymphocytes in addition to promoting T lymphocyte proliferation. This cytokine has also been shown to be required for the optimal CD8 responses in CD8 T cells. This cytokine is expressed in carcinoma cell lines, and is thought to be involved in T cell-tumor cell interaction.[provided by RefSeq, Oct 2008] (NCBI Entrez Gene Database, 8744)
